# CPC009 VCAP 6H-BRD-K26300881-10.0

Organism: Homo sapiens
Source: Enrichr library LINCS L1000 Chem Pert
Set type: genes differentially expressed after treatment with a drug or compound
Resource: https://clue.io/

Up-regulated or higher (19):
LHCGR, ZXDB, CLEC16A, PRAF2, SYNGR3, CDHR1, EPB41L1, EDA, APEH, SLC2A6, ALDH6A1, ALDOB, ZWILCH, CANT1, AHCYL2, NR0B2, ZXDC, NR0B1, PTK2B

Down-regulated or lower (19):
ANGPT2, ASAP3, ATP8B2, BAG3, C5, CADM4, CDC42BPA, GNA15, IFT81, KAZALD1, LSM14A, MARS1, MRM2, MVB12B, NRG1, NRXN2, P4HA2, RAD50, ZNF232
